Gene list: tetrandrine-7178
Species: Homo sapiens
Database: Harmonizome dataset CMAP Signatures of Differentially Expressed Genes for Small Molecules
Set type: small molecule perturbation
Association: gene-small molecule associations by differential expression of gene following small molecule perturbation
Measurement: gene expression by microarray

Increased expression (100):
RPS6KA5, CCPG1, HMGCS1, SFXN3, RHOQ, TJP3, DUSP10, RP2, PRLR, RIGI, HDAC5, INSIG1, TMEM97, TFDP2, APOC1, SIK2, MT1H, ARTN, FCMR, FAM120C, CD55, KLHL24, IDI1, PPP4R3A, LTBP2,
MT1F, CITED2, MT1E, MVD, EGR3, LPIN1, APOBEC3B, ATF3, CDKL3, JUND, NR3C1, HMGCR, SOS2, TIMM17A, HDGFL3, LOC100287590, STX5, IFIT1, PDCD4, ZNF609, GNE, RB1CC1, HMOX1, ZNF500, EIF1AY,
SQLE, RNF19A, DDIT4, PTBP3, TNFRSF9, HFE, SCD, TLE4, SP100, SLCO4C1, RNFT1, LDLR, APC, ACSL1, TAF1, ANKRD2, MSMO1, KATNB1, DNAJB4, CBLB, ICAM1, IFI6, NUPR1, SLC17A5, MT1X,
NEAT1, MT1HL1, LGALS8, ISG20, RCAN1, MAGI1, CSE1L, HSD17B7, GBP1, BHLHE40, DUSP4, ARMCX1, MAFF, CCNG2, CYP51A1, TLR2, ME1, SLC2A6, MET, TNFAIP3, LZTFL1, RUSC2, COQ7, NDE1, FAAH

Decreased expression (100):
AGPAT3, ALPK1, ANKZF1, ARHGAP11A, ARHGDIG, ARID3A, ATAD5, ATP8B2, C1orf115, CCS, CHST8, CIC, CLUH, CNPPD1, CTNNBIP1, DCUN1D2, DDX54, DEAF1, DHX30, EDC4, EPB41L5, ETAA1, EVPL, FAAP24, FAM53B,
FBXW7, FHOD1, FPGS, FUZ, FXN, GABRA2, GAN, GATAD2A, GPATCH3, GSTM2, HIRA, KAT2A, KATNIP, KBTBD4, KCNN4, KCTD20, KIAA0232, KLHL26, LGALS3BP, LRP5, MAP1S, MAPK12, MISP, MOSPD3, MRPL12,
MTERF1, MUL1, NBEAL2, NCAM2, NOTCH1, OGFRL1, P3H1, PCDHB3, PECR, PEX26, PHACTR4, PIN1, PPP1R3C, PRKX, RAB3IL1, RECQL4, RFNG, RNF123, RNF25, SARS2, SCD5, SCHIP1, SCN1B, SH2D4A, SLC25A22,
SLC2A8, SLC38A12, SNAPC4, SOX3, TESK1, TET3, TGFBRAP1, THAP4, THOP1, THRAP3, TNK1, TRAF2, TRMT2A, UNC13B, USP36, VAV1, VGF, XAB2, XKR8, XRCC3, YEATS2, ZBTB25, ZDHHC18, ZFTA, ZNF35
